# CPC008 MCF7 24H-vu0365117-1-10.0

Organism: Homo sapiens
Source: Enrichr library LINCS L1000 Chem Pert
Set type: genes differentially expressed after treatment with a drug or compound
Resource: https://clue.io/

Up-regulated or higher (117):
- AASS (aminoadipate-semialdehyde synthase)
- ABCA5 (ATP binding cassette subfamily A member 5)
- ABCA6 (ATP binding cassette subfamily A member 6)
- ABCC5 (ATP binding cassette subfamily C member 5)
- ACAA2 (acetyl-CoA acyltransferase 2)
- ADAM8 (ADAM metallopeptidase domain 8)
- AGRN (agrin)
- AKAP9 (A-kinase anchoring protein 9)
- ALOX5AP (arachidonate 5-lipoxygenase activating protein)
- ANGEL2 (angel homolog 2)
- ANXA11 (annexin A11)
- AOX1 (aldehyde oxidase 1)
- APBA1 (amyloid beta precursor protein binding family A member 1)
- AQP7 (aquaporin 7)
- ARF4 (ARF GTPase 4)
- ARIH1 (ariadne RBR E3 ubiquitin protein ligase 1)
- ATRAID (all-trans retinoic acid induced differentiation factor)
- ATXN2L (ataxin 2 like)
- AVEN (apoptosis and caspase activation inhibitor)
- BCLAF1 (BCL2 associated transcription factor 1)
- BHLHE40 (basic helix-loop-helix family member e40)
- BMP10 (bone morphogenetic protein 10)
- C1orf35 (chromosome 1 open reading frame 35)
- CAPN10 (calpain 10)
- CASP1 (caspase 1)
- CCHCR1 (coiled-coil alpha-helical rod protein 1)
- CD44 (CD44 molecule (IN blood group))
- CDC42EP4 (CDC42 effector protein 4)
- CEP104 (centrosomal protein 104)
- CEP164 (centrosomal protein 164)
- CEP68 (centrosomal protein 68)
- CEP76 (centrosomal protein 76)
- CHRNA4 (cholinergic receptor nicotinic alpha 4 subunit)
- CLDN15 (claudin 15)
- CLU (clusterin)
- CMAS (cytidine monophosphate N-acetylneuraminic acid synthetase)
- COL4A3 (collagen type IV alpha 3 chain)
- COMMD8 (COMM domain containing 8)
- COPZ1 (coat protein complex I subunit zeta 1)
- COPZ2 (coat protein complex I subunit zeta 2)
- COX7C (cytochrome c oxidase subunit 7C)
- CPD (carboxypeptidase D)
- CREB3L1 (cAMP responsive element binding protein 3 like 1)
- CREBL2 (cAMP responsive element binding protein like 2)
- CTNNA1 (catenin alpha 1)
- CTRB2 (chymotrypsinogen B2)
- CTSB (cathepsin B)
- CUX2 (cut like homeobox 2)
- CYP2W1 (cytochrome P450 family 2 subfamily W member 1)
- CYP51A1 (cytochrome P450 family 51 subfamily A member 1)
- DAPK1 (death associated protein kinase 1)
- DDX31 (DEAD-box helicase 31)
- DERA (deoxyribose-phosphate aldolase)
- DMWD (DM1 locus, WD repeat containing)
- DRAM1 (DNA damage regulated autophagy modulator 1)
- EI24 (EI24 autophagy associated transmembrane protein)
- ENSA (endosulfine alpha)
- EPOR (erythropoietin receptor)
- EZR (ezrin)
- FDFT1 (farnesyl-diphosphate farnesyltransferase 1)
- FGA (fibrinogen alpha chain)
- GCLC (glutamate-cysteine ligase catalytic subunit)
- GFAP (glial fibrillary acidic protein)
- GPR153 (G protein-coupled receptor 153)
- GRN (granulin precursor)
- HNRNPA3 (heterogeneous nuclear ribonucleoprotein A3)
- HTR5A (5-hydroxytryptamine receptor 5A)
- IFT74 (intraflagellar transport 74)
- IKBKE (inhibitor of nuclear factor kappa B kinase subunit epsilon)
- INPP5D (inositol polyphosphate-5-phosphatase D)
- ITGA2B (integrin subunit alpha 2b)
- ITGB2 (integrin subunit beta 2)
- JUN (Jun proto-oncogene, AP-1 transcription factor subunit)
- KAT8 (lysine acetyltransferase 8)
- KAZALD1 (Kazal type serine peptidase inhibitor domain 1)
- KIAA0509
- LDLRAP1 (low density lipoprotein receptor adaptor protein 1)
- LINC00574 (long independently transcribed non-coding RNA 574)
- LMO4 (LIM domain only 4)
- MIA2 (MIA SH3 domain ER export factor 2)
- MTHFD2 (methylenetetrahydrofolate dehydrogenase (NADP+ dependent) 2, methenyltetrahydrofolate cyclohydrolase)
- MVB12B (multivesicular body subunit 12B)
- NEMP1 (nuclear envelope integral membrane protein 1)
- NPRL3 (NPR3 like, GATOR1 complex subunit)
- NR3C1 (nuclear receptor subfamily 3 group C member 1)
- OGFOD1 (2-oxoglutarate and iron dependent oxygenase domain containing 1)
- OTOF (otoferlin)
- OXCT1 (3-oxoacid CoA-transferase 1)
- PIGB (phosphatidylinositol glycan anchor biosynthesis class B)
- PIGF (phosphatidylinositol glycan anchor biosynthesis class F)
- PLPBP (pyridoxal phosphate binding protein)
- PPP1R15A (protein phosphatase 1 regulatory subunit 15A)
- PPP1R17 (protein phosphatase 1 regulatory subunit 17)
- PPP2R3C (protein phosphatase 2 regulatory subunit B''gamma)
- PPP2R5D (protein phosphatase 2 regulatory subunit B'delta)
- PROS1 (protein S)
- PRPF18 (pre-mRNA processing factor 18)
- PTK2B (protein tyrosine kinase 2 beta)
- RAC2 (Rac family small GTPase 2)
- RPA2 (replication protein A2)
- SGF29 (SAGA complex associated factor 29)
- SLC14A2 (solute carrier family 14 member 2)
- SNHG32 (small nucleolar RNA host gene 32)
- SUB1 (SUB1 regulator of transcription)
- SYNRG (synergin gamma)
- TAF1A (TATA-box binding protein associated factor, RNA polymerase I subunit A)
- TBX10 (T-box transcription factor 10)
- TIMM22 (translocase of inner mitochondrial membrane 22)
- VCAM1 (vascular cell adhesion molecule 1)
- XK (X-linked Kx blood group antigen, Kell and VPS13A binding protein)
- ZNF783 (zinc finger protein 783)
- ZNF79 (zinc finger protein 79)
- ZNF821 (zinc finger protein 821)
- ZNHIT2 (zinc finger HIT-type containing 2)
- ZNHIT3 (zinc finger HIT-type containing 3)
- ZNHIT6 (zinc finger HIT-type containing 6)
- ZYX (zyxin)

Down-regulated or lower (110):
- AASDHPPT (aminoadipate-semialdehyde dehydrogenase-phosphopantetheinyl transferase)
- ABCG1 (ATP binding cassette subfamily G member 1)
- ACTB (actin beta)
- ACTN4 (actinin alpha 4)
- ADRB2 (adrenoceptor beta 2)
- ALDH6A1 (aldehyde dehydrogenase 6 family member A1)
- ALDH9A1 (aldehyde dehydrogenase 9 family member A1)
- ALDOA (aldolase, fructose-bisphosphate A)
- ALDOC (aldolase, fructose-bisphosphate C)
- AMD1 (adenosylmethionine decarboxylase 1)
- ANKRD2 (ankyrin repeat domain 2)
- ANXA3 (annexin A3)
- APOOL (apolipoprotein O like)
- ARAP2 (ArfGAP with RhoGAP domain, ankyrin repeat and PH domain 2)
- ARID3B (AT-rich interaction domain 3B)
- ARL3 (ARF like GTPase 3)
- ARL4C (ARF like GTPase 4C)
- ARL6IP1 (ARL6 interacting reticulophagy regulator 1)
- ASMT (acetylserotonin O-methyltransferase)
- ATIC (5-aminoimidazole-4-carboxamide ribonucleotide formyltransferase/IMP cyclohydrolase)
- ATN1 (atrophin 1)
- ATOX1 (antioxidant 1 copper chaperone)
- ATP2A3 (ATPase sarcoplasmic/endoplasmic reticulum Ca2+ transporting 3)
- BABAM2 (BRISC and BRCA1 A complex member 2)
- BCLAF1 (BCL2 associated transcription factor 1)
- BLK (BLK proto-oncogene, Src family tyrosine kinase)
- CALCRL (calcitonin receptor like receptor)
- CALML3 (calmodulin like 3)
- CALR (calreticulin)
- CASKIN2 (CASK interacting protein 2)
- CASP10 (caspase 10)
- CCL5 (C-C motif chemokine ligand 5)
- CD3G (CD3 gamma subunit of T-cell receptor complex)
- CD4 (CD4 molecule)
- CD80 (CD80 molecule)
- CDK11A (cyclin dependent kinase 11A)
- CDK4 (cyclin dependent kinase 4)
- CDKN1A (cyclin dependent kinase inhibitor 1A)
- CENPN (centromere protein N)
- CES3 (carboxylesterase 3)
- CGA (glycoprotein hormones, alpha polypeptide)
- CHD3 (chromodomain helicase DNA binding protein 3)
- CIB2 (calcium and integrin binding family member 2)
- CLEC1B (C-type lectin domain family 1 member B)
- CLEC2B (C-type lectin domain family 2 member B)
- CLEC5A (C-type lectin domain containing 5A)
- CNOT4 (CCR4-NOT transcription complex subunit 4)
- COL4A6 (collagen type IV alpha 6 chain)
- COPB2 (coat protein complex I subunit beta 2)
- CTRL (chymotrypsin like)
- DCAKD (dephospho-CoA kinase domain containing)
- DECR1 (2,4-dienoyl-CoA reductase 1)
- DHX9 (DExH-box helicase 9)
- DNAJA2 (DnaJ heat shock protein family (Hsp40) member A2)
- DSP (desmoplakin)
- DUSP3 (dual specificity phosphatase 3)
- DYNLL1 (dynein light chain LC8-type 1)
- EEF1D (eukaryotic translation elongation factor 1 delta)
- EGFR (epidermal growth factor receptor)
- EHMT1 (euchromatic histone lysine methyltransferase 1)
- ELK4 (ETS transcription factor ELK4)
- ELOVL6 (ELOVL fatty acid elongase 6)
- EPHB1 (EPH receptor B1)
- ERBB2 (erb-b2 receptor tyrosine kinase 2)
- FBRS (fibrosin)
- FLJ42627 (uncharacterized LOC645644)
- FMO2 (flavin containing dimethylaniline monoxygenase 2)
- FN1 (fibronectin 1)
- FOLH1 (folate hydrolase 1)
- FOXN1 (forkhead box N1)
- FST (follistatin)
- GADD45A (growth arrest and DNA damage inducible alpha)
- GAP43 (growth associated protein 43)
- GATA3 (GATA binding protein 3)
- GH1 (growth hormone 1)
- GPR22 (G protein-coupled receptor 22)
- GPX1 (glutathione peroxidase 1)
- GREM1 (gremlin 1, DAN family BMP antagonist)
- HADHB (hydroxyacyl-CoA dehydrogenase trifunctional multienzyme complex subunit beta)
- HARS1 (histidyl-tRNA synthetase 1)
- HEMK1 (HemK methyltransferase 1, mitochondrial release factors N(5)-glutamine)
- KAT6A (lysine acetyltransferase 6A)
- KIF14 (kinesin family member 14)
- LAGE3 (L antigen family member 3)
- LBR (lamin B receptor)
- LRRC41 (leucine rich repeat containing 41)
- LSR (lipolysis stimulated lipoprotein receptor)
- MCOLN1 (mucolipin TRP cation channel 1)
- MNAT1 (MNAT1 component of CDK activating kinase)
- MTCL1 (microtubule crosslinking factor 1)
- MYL9 (myosin light chain 9)
- NALF2 (NALCN channel auxiliary factor 2)
- NNT (nicotinamide nucleotide transhydrogenase)
- PGGHG (protein-glucosylgalactosylhydroxylysine glucosidase)
- PIP4K2B (phosphatidylinositol-5-phosphate 4-kinase type 2 beta)
- PSME2 (proteasome activator subunit 2)
- RALA (RAS like proto-oncogene A)
- SACK1E (scaffolding CK1 anchoring protein E)
- SATB1 (SATB homeobox 1)
- SYPL1 (synaptophysin like 1)
- TIMELESS (timeless circadian regulator)
- TM9SF3 (transmembrane 9 superfamily member 3)
- TMCO1 (transmembrane and coiled-coil domains 1)
- TMEM109 (transmembrane protein 109)
- TNIP1 (TNFAIP3 interacting protein 1)
- TOPBP1 (DNA topoisomerase II binding protein 1)
- TRAM2 (translocation associated membrane protein 2)
- WIPF2 (WAS/WASL interacting protein family member 2)
- ZNF451 (zinc finger protein 451)
- ZNF586 (zinc finger protein 586)
